# Eticlopride

Organism: Homo sapiens
Source: Enrichr library LINCS L1000 Chem Pert Consensus Sigs
Set type: genes differentially expressed after treatment with a drug or compound
Resource: https://maayanlab.cloud/sigcom-lincs/#/Download

Up-regulated or higher (248):
ACTG2, ADAMTS1, ADAR, AEBP1, AGR2, AK4, ALOX5AP, ANK2, ANO1, ANXA3, ANXA6, APOD, ARMCX6, ASPN, ATF3, ATP2A3, BHLHE41, BST2, BTG2, C1R, C3, CADM1, CAPN6, CASP10, CCL5,
CCND2, CCR2, CD200, CD320, CDH1, CDKN1B, CENPU, CFH, CHAC1, CHRDL1, CHSY1, CIAPIN1, CILP, CNN1, CNOT4, COL10A1, COL14A1, COL16A1, COL9A2, COMP, CREM, CRISPLD2, CSRP1, CTSK, CTSV,
CX3CL1, CX3CR1, CXCL14, CXCL8, CYP4B1, DCN, DCPH1, DLD, DLK1, DPT, DUSP7, ECM1, ECPAS, EDNRA, EGFL6, EGR3, EHD3, EIF1AY, ELF3, ELK3, ELN, ELOVL5, ENAH, ESR1, FABP4,
FBLN1, FNBP1, FRZB, FST, G0S2, GABRP, GALNT11, GALNT3, GAS1, GDF3, GEM, GGCT, GMPR, GNAS, GOLGA8H, GPM6B, GREM1, GRP, GSTM3, HAT1, HERC5, HERC6, HILPDA, HMG20B, HMGN3,
HOPX, HTR2B, IDH1, IFI16, IFI44L, IFI6, IFIT1, IFIT3, IGF1, IGHMBP2, IL1RN, INAVA, INPP4B, INSIG1, IRF7, ISLR, ITGAL, ITGAM, ITM2A, JARID2, JCHAIN, JMJD6, KANK2, KDM5D, KIAA0753,
KLK11, KRT13, KRT14, KRT19, KRT5, KRT8, LAMA5, LAPTM4B, LCK, LCN2, LDHB, LGALS3BP, LGR5, LSP1, LTF, MAT2A, MBP, MECOM, MFHAS1, MIA, MLLT3, MLPH, MMP10, MMP7, MSMO1,
MUC16, MX1, MXRA5, MXRA7, MYH10, MYH11, MYLK, MYO1F, NIPSNAP2, NPC1, NPY1R, NRCAM, NXN, OGN, OLFM4, PALLD, PARP8, PDGFRA, PDGFRL, PDZRN3, PFKL, PHF10, PHF20, PIM2, PLAAT3,
PLBD1, PLEKHB1, PLN, PODXL, POLD3, PRKAR1A, PROM1, PTHLH, PTN, PTPN7, PTPRC, PUF60, QPRT, RARRES2, RGS16, RGS3, RGS5, RPS4Y1, RSAD2, RUNX3, S100A12, S100A7, SAMSN1, SASH3, SC5D,
SCGB1D2, SCGB2A2, SCNN1A, SCUBE2, SDC1, SEMA4D, SERPINB5, SETBP1, SFRP1, SFRP4, SGCB, SLC39A4, SLC47A1, SLC5A6, SLC7A7, SLCO1B3, SMAD7, SORL1, SPON1, SQLE, SREBF1, SRPX, SSPN, STON1, SUCLA2,
SYNM, TACSTD2, TAP1, TAX1BP3, TCAF1, TCN1, TFF3, THBS4, THY1, TJP2, TMPRSS3, TNFAIP6, TNFRSF1B, TPSAB1, TPSB2, TRAF5, TSPAN4, TSPYL5, VCAN, VTCN1, ZMYM2, ZNF423, ZNF589

Down-regulated or lower (236):
RARRES1, SLC38A1, EIF5, MED1, OAZ1, LILRA4, DDIT4, UQCR11, DSE, MAGEB2, GABRE, FLNB, PTP4A1, CITED2, TMSB15A, PSMD2, SLC26A2, S100P, TUBB6, CD163, PLD1, IL6ST, HERPUD1, FABP1, PRNP,
PFDN4, SNAP25, EPAS1, BAALC, ADGRE1, CSTA, EIF1AX, SLC27A2, AKR1C3, SNAP29, STEAP3, CTSB, TMED9, MAGEH1, TMPRSS2, MFSD1, SCARB2, ANPEP, NSFL1C, MARCKS, SLC1A3, GADD45B, NEFH, EMP1, TMEM158,
PSG5, GPA33, GUCA2A, BID, CD164, ENPP2, UBQLN2, ZMAT3, TSPAN5, ACAA1, BEX1, HSD11B2, UGT2B17, BCAS1, PLK2, EIF1B, KLF6, RANBP1, ID1, EGLN1, RHOB, RUBCNL, TMEM230, TUBB2A, POLR2I,
RNFT1, NAT1, TRAM1, CDC42, LSM3, CEMIP, YIPF5, TSC22D2, DHRS2, SNRPD2, ZG16, ELL2, RTN4, ANXA2, EXPH5, AKR1B10, AHNAK, EPS8, PPP2R5E, ETHE1, DKK1, APOA2, AIM2, SLC39A9, GLCE,
CPD, A1CF, SELENOW, MRPL40, ADM, DHDDS, PSMA6, CA4, GRIA2, MT1E, RAD51C, VIPR1, NPRL2, DUSP1, TMEM14B, CYFIP1, MEP1A, NPL, EXOSC4, HSPA1A, SGK1, SHC1, CDH2, ZNF91, ESM1,
TRIM22, CHI3L1, KLF7, IGFBP5, KRT20, ITIH2, KIF20A, SDF2L1, DHRS3, ALOX15B, MT2A, SGPP1, RUVBL2, GK, CDC50A, TM2D1, ERH, ALCAM, PSMB3, CYP2E1, RAP2A, FKBP5, NOP10, MT1G, SELENOT,
PDK4, LEPROT, HSPB1, GAP43, AGPS, FGF13, TCTA, GATM, C1QB, MT1X, CHP1, PDGFC, DNAJA3, RAB1A, NNMT, COX5B, SLC26A3, CHMP4A, HMGCS2, UFD1, CYBRD1, CD177, TGFBR2, UGT2B15, SERP1,
YIPF6, HSD17B2, PIEZO2, CPS1, UBL3, RBFOX1, WNT5A, GCLM, CD44, WDR48, CLCA1, MSMB, PDCD6IP, MCOLN1, SERPIND1, TSPAN1, LSG1, FSCN1, MS4A12, GLIPR1, UBL5, ORMDL2, OPN3, IFT20, PI3,
LOX, AKR1C1, CALR, B4GALT1, USP7, SLC9D1, TGFBI, IFRD2, EXT1, SCAF4, BLVRB, SLC25A20, TSPAN7, RAD23B, LAMA4, TIMM17B, TIMM8B, PSMD8, SOX11, AKR1C2, EXOSC5, NR1D2, COX6B1, GLUL, CNN3,
C1QA, SRSF1, SLC6A15, NSUN6, IL1R2, NDUFAF3, HCK, NDUFA3, MGST3, SCAMP1, BAG3
